Organism: Homo sapiens
Source: Enrichr library LINCS L1000 Chem Pert
Set type: genes differentially expressed after treatment with a drug or compound
Resource: https://clue.io/

Up-regulated or higher (35):
- ALDH3A2 (aldehyde dehydrogenase 3 family member A2)
- AOX1 (aldehyde oxidase 1)
- ARID1A (AT-rich interaction domain 1A)
- ARIH1 (ariadne RBR E3 ubiquitin protein ligase 1)
- ATP6V0C (ATPase H+ transporting V0 subunit c)
- BMP10 (bone morphogenetic protein 10)
- CLCNKB (chloride voltage-gated channel Kb)
- COX7C (cytochrome c oxidase subunit 7C)
- CYP2W1 (cytochrome P450 family 2 subfamily W member 1)
- CYP51A1 (cytochrome P450 family 51 subfamily A member 1)
- DMWD (DM1 locus, WD repeat containing)
- EDA2R (ectodysplasin A2 receptor)
- EPOR (erythropoietin receptor)
- FGA (fibrinogen alpha chain)
- FOXC2 (forkhead box C2)
- GPR153 (G protein-coupled receptor 153)
- INO80B (INO80 complex subunit B)
- ITGA2B (integrin subunit alpha 2b)
- LDB3 (LIM domain binding 3)
- MAB21L1 (mab-21 like 1)
- MAP2K2 (mitogen-activated protein kinase kinase 2)
- MEIS3P1 (Meis homeobox 3 pseudogene 1)
- MT1G (metallothionein 1G)
- MTMR7 (myotubularin related protein 7)
- NBR1 (NBR1 autophagy cargo receptor)
- NCR3 (natural cytotoxicity triggering receptor 3)
- NR3C1 (nuclear receptor subfamily 3 group C member 1)
- NRP2 (neuropilin 2)
- NUCB1 (nucleobindin 1)
- PPP1R13L (protein phosphatase 1 regulatory subunit 13 like)
- PRC1 (protein regulator of cytokinesis 1)
- RGS5 (regulator of G protein signaling 5)
- SLC14A2 (solute carrier family 14 member 2)
- WNT7A (Wnt family member 7A)
- WSB2 (WD repeat and SOCS box containing 2)

Down-regulated or lower (42):
ABCD1 ACTB ADM AFF1 AMACR ANAPC5 ASB4 ASS1 ATXN7L1 AURKA BCAT1 BHLHE40 BLK CA4 CCDC92 CD55 CDKN1A CDT1 CEP135 CES3 CNOT4 CYP1A1 DDX3X DHRS12 DHX9
DUSP3 EEF1D FBXW10B FUBP1 GABRA4 IQGAP1 KDSR MAPKAPK2 MYL9 OR10J1 PIN1 RAB27A RUVBL1 S100A13 SYPL1 TM9SF3 TPD52L2

Gene set: CPC019 PC3 24H-BRD-K30849099-10.0
